Organism: Homo sapiens
Source: CM4AI KOLF21J CRISPRi Gene Perturbation Atlas, Harmonizome

Up-regulated genes (71):
- ABCB8 (ATP binding cassette subfamily B member 8)
- ABHD14A (abhydrolase domain containing 14A)
- ABHD5 (abhydrolase domain containing 5, lysophosphatidic acid acyltransferase)
- ACOT12 (acyl-CoA thioesterase 12)
- ACRV1 (acrosomal vesicle protein 1)
- ANKRD31 (ankyrin repeat domain 31)
- ANP32A (acidic nuclear phosphoprotein 32 family member A)
- AOPEP (aminopeptidase O (putative))
- BBOX1 (gamma-butyrobetaine hydroxylase 1)
- C1orf210 (chromosome 1 open reading frame 210)
- CACNA1D (calcium voltage-gated channel subunit alpha1 D)
- CD300LF (CD300 molecule like family member f)
- CD44 (CD44 molecule (IN blood group))
- CDH24 (cadherin 24)
- CIT (citron rho-interacting serine/threonine kinase)
- CPTP (ceramide-1-phosphate transfer protein)
- DOCK8 (dedicator of cytokinesis 8)
- DUOX1 (dual oxidase 1)
- EPPK1 (epiplakin 1)
- EVI2B (ecotropic viral integration site 2B)
- FAM13C (family with sequence similarity 13 member C)
- FARS2 (phenylalanyl-tRNA synthetase 2, mitochondrial)
- GLG1 (golgi glycoprotein 1)
- GNAT2 (G protein subunit alpha transducin 2)
- GRAMD2A (GRAM domain containing 2A)
- GRIA4 (glutamate ionotropic receptor AMPA type subunit 4)
- GTF2IRD1 (GTF2I repeat domain containing 1)
- HEXIM2 (HEXIM P-TEFb complex subunit 2)
- IAPP (islet amyloid polypeptide)
- INPP4B (inositol polyphosphate-4-phosphatase type II B)
- ITIH6 (inter-alpha-trypsin inhibitor heavy chain family member 6)
- KCTD12 (potassium channel tetramerization domain containing 12)
- KLHL10 (kelch like family member 10)
- LBR (lamin B receptor)
- LIPE (lipase E, hormone sensitive type)
- MARCHF2 (membrane associated ring-CH-type finger 2)
- MBP (myelin basic protein)
- MROH9 (maestro heat like repeat family member 9)
- MTUS2 (microtubule associated scaffold protein 2)
- NAA10 (N-alpha-acetyltransferase 10, NatA catalytic subunit)
- NABP2 (nucleic acid binding protein 2)
- NES (nestin)
- NME9 (NME/NM23 family member 9)
- NSMCE2 (NSE2 SUMO ligase component of SMC5/6 complex)
- NTM (neurotrimin)
- OARD1 (O-acyl-ADP-ribose deacylase 1)
- OLFM3 (olfactomedin 3)
- PCDHGA11 (protocadherin gamma subfamily A, 11)
- PEX11B (peroxisomal biogenesis factor 11 beta)
- PHYKPL (5-phosphohydroxy-L-lysine phospho-lyase)
- PLCB2 (phospholipase C beta 2)
- PLPPR5 (phospholipid phosphatase related 5)
- PNPLA3 (patatin like domain 3, 1-acylglycerol-3-phosphate O-acyltransferase)
- PPM1F (protein phosphatase, Mg2+/Mn2+ dependent 1F)
- RAG2 (recombination activating 2)
- RNF114 (ring finger protein 114)
- RTL10 (retrotransposon Gag like 10)
- S1PR1 (sphingosine-1-phosphate receptor 1)
- SDHAF3 (succinate dehydrogenase complex assembly factor 3)
- SIRT2 (sirtuin 2)
- SLC25A14 (solute carrier family 25 member 14)
- SOX13 (SRY-box transcription factor 13)
- SSBP2 (single stranded DNA binding protein 2)
- STAT1 (signal transducer and activator of transcription 1)
- SYDE1 (synapse defective Rho GTPase activating protein 1)
- TACR1 (tachykinin receptor 1)
- TAFA1 (TAFA chemokine like family member 1)
- TGFBR2 (transforming growth factor beta receptor 2)
- TMBIM1 (transmembrane BAX inhibitor motif containing 1)
- TMEM143 (transmembrane protein 143)
- ZKSCAN2 (zinc finger with KRAB and SCAN domains 2)

Silenced gene: RBBP8
